# MAPK8 KO MOUSE GSE7648 SAMPLE 558

Organism: Mus musculus
Source: KEA3, kinase perturbations GEO library
Content: genes that change after a single kinase is perturbed (GEO study)

Genes (230):
0610005C13Rik, 1200015M12Rik, 1200016E24RIK, 2010003K11Rik, 3930401B19Rik, Aadat, Aass, Abhd14b, Acat3, Aco1, Acox1, Acsl1, Actg1, Agmat, Agxt, Ahcy, Ahsg, Akr1c6, Alas2, Alb, Aldh2, Aldh6a1, Ang, Apoa1, Apoa2,
Apoa5, Apoc1, Apoc4, Apoe, Apom, Apon, Ass1, Atf5, BC089597, Bhmt2, Btg2, C8a, C8b, C9, Cbs, Cd302, Cdo1, Ces1c, Ces2c, Ces3b, Cideb, Cish, Clec4f, Col18a1, Comt,
Cpn2, Cpne3, Cps1, Cyb5a, Cyp1a2, Cyp27a1, Cyp2c37, Cyp2c23, Cyp2c50, Cyp2c54, Cyp2d26, Cyp2e1, Cyp2f2, Cyp4a10, Cyp4f15, Cyp7b1, Decr2, Dio1, Dpyd, Dusp6, E430024C06RIK, Ebp, Eef1a1, Egr1, Eif4a2,
Errfi1, Eva1a, Fabp1, Fads1, Fah, Fam107b, Fdx1, Fetub, Fgb, Fgg, Fgl1, Ftcd, Fth1, Gadd45g, Gc, Gjb2, Glul, Gm13363, GM19558, Gm4076, Gm4354, Gnmt, Gpcpd1, Gpt, Gpx1,
Gstz1, Gulo, Haao, Hal, Hamp, Herpud1, Hgd, Hhex, Hpd, Hpx, Hrg, Hsd3b5, Hsd3b7, Hspa5, Hspd1, Igfbp1, Igfbp2, Inmt, Itih1, Itih4, Krt18, Krt8, Kyat3, Lap3, Lect2,
Lifr, Lrg1, Mbl1, Mcm10, Msra, Msrb1, Mt1, Mt2, Mtss1, Mug3-ps, Mug1, Mup10, Mup7, Nat8f1, Nat8f2, Ndrg2, Nnmt, Noct, Nudt7, Oat, Orm1, Otc, Pah, Pbld1, Pck1,
Pcnp, Pdcd4, Pdia3, Phlda1, Phyh, Pigr, Plg, Plk3, Pls3, Pon1, Prdx6, Prodh, Ptp4a1, Pzp2, Qdpr, Rarres2, Rbp4, Rcan1, Rcl1, Reep6, Retreg1, Rgn, Rnase4, Rnd3, Rnf103,
Rpn1, Rps3a1, S100a10, Saa1, Saa2, Saa4, Saraf, Sardh, Sdc4, Selenop, Sephs2, Serpina1a, Serpina1b, Serpina1c, Serpina3k, Serpina6, Serpinc1, Serpinf1, Serpinf2, Sgk2, Slc10a1, Slc22a1, Slc22a30, Slc25a15, Slc27a2,
Slc27a5, Slc38a2, Slc38a3, Slc38a4, Slco1a1, Sord, Srebf1, Stard10, Stard4, Stard7, Sult1a1, Tat, Tex2, Tmem14c, Tmem205, Tob1, Trp53inp1, Ttc39c, Ttr, Ugt2a3, Ugt2b1, Ugt2b37, Ugt2b38, Ugt3a2, Uox,
Upp2, Vsig4, Wfdc21, Xbp1, Zfp36l1
